# CRCGN016_MCF10A.TP53.M_24H:H06

Organism: Homo sapiens
Source: Harmonizome dataset Carcinogenome Chemical Perturbation Carcinogenicity Signatures
Set type: small molecule perturbation
Association: gene-small molecule perturbation associations by differential expression of gene following small molecule perturbation
Measurement: gene expression by L1000 assay

p-nitroaniline 11.16 um perturbation at 24 h in MCF10A.TP53.M (Carcinogenome)

Increased expression (14):
HYOU1, PPARG, ADGRE5, IDE, SNAP25, KLHL21, MMP1, ILK, CERK, PKIG, TXNL4B, SPAG4, MELK, NFE2L2

Decreased expression (11):
- ITGAE (integrin subunit alpha E)
- CDKN1B (cyclin dependent kinase inhibitor 1B)
- P2RX5 (purinergic receptor P2X 5)
- PRPF38B (pre-mRNA processing factor 38B)
- MPC2 (mitochondrial pyruvate carrier 2)
- KIFBP (kinesin family binding protein)
- MAP4K4 (mitogen-activated protein kinase kinase kinase kinase 4)
- LY86 (lymphocyte antigen 86)
- NCBP3 (nuclear cap binding subunit 3)
- FUT4 (fucosyltransferase 4)
- WASHC4 (WASH complex subunit 4)
